Organism: Homo sapiens
Source: Enrichr library Gene Perturbations from GEO
Set type: genes differentially expressed after knockdown, knockout, mutation or overexpression of the named gene
Resource: http://www.ncbi.nlm.nih.gov/geo/

Up-regulated or higher (270):
TMBIM6 HPRT1 NDUFC2 POLR2H PSAP RACK1 CFAP70 DHX15 RPL13A LGALS1 MRFAP1L1 ECM1 H2BC5 MT1HL1 EIF4H RBX1 TM9SF2 H2AC19 HEXB PSME2 STARD7 SNHG32 PPP4C TMED10 POLR2J
NSF NAA50 CCT5 DAD1 RAB32 TNS3 PSMD4 PSMA7 GAPDH HSD17B10 SCML2 RPL35 C5orf15 COXFA4 GSR CTCFL PSMA6 ATP6V0B AKR1C1 NOP10 PSMD14 CDC50A PSMB8 MAGED1 POLDIP2
FAP UQCRFS1 NSA2 NOP53 PSMD2 BSCL2 H3-3B CHN1 RPL28 RPS12 ANP32B TOMM7 TUBA1A SYNGR2 MRPL18 CD59 RPL18AP3 PHB1 RPL7A TXNRD1 CFL1 DYNLRB1 EIF3F PRPF19 RPL3
DYNLL1 VAPA TGFBI NOP2 PAK1IP1 RPL24 MRPS16 PCDH12 B2M BCL7C QARS SLC50A1 PIP4K2C RPS14P3 RPL8 EIF2B1 SHC1 ESD MPV17 RPL41 DDX21 MGST3 SEPTIN9 SPAG7 UCHL1
STOML2 MXRA7 SPDL1 CROT RPL5 ACTB ADSL PGAM1 COX4I1 ECH1 ATP5MC1 TMEM43 DDX41 RNF44 GLIPR1 SDF4 ATOX1 SLC39A14 TXNIP GLUL RPSA RPL10 SCPEP1 PCBP4 PFKP
HNRNPA1L2 VCL ATP5F1E B4GALT3 SLC5A5 RPS19 SNRPF C19orf53 YARS1 TMSB10 MIF MAEA PRSS23 HUWE1 RPL38 BOLA2 RPLP0 IMP4 NDUFC1 ALDOA H2BC12L NUCKS1 SPANXB1 TMED9 RPL23
KRT10 ATP5MF TUBB SND1 PMPCB PSG4 RPS18 UBC MAPK6 LBR BUB3 TAGLN2 PRDX1 METTL9 RPS15 CCT4 TAX1BP3 DYNC1H1 NDUFS2 KRT18 XRCC5 DENND5A ZZZ3 PDCD10 TIMP1
IMP3 PTTG1 COX7B TIMM8B ARL6IP1 LIMS1 UGDH RPL32 HNRNPA1 TMEM258 COPB2 VDAC2 RPL31 RPL11 XPO1 UBA52 MAGEA6 RPS5 RPL26 AP2M1 RPL13 DEK HLA-B IFNGR2 POLR2B
MRPL33 GNPDA1 CS HLA-J IFRD2 PLAT RPS14 YBX3 PSME1 EIF3G PPP1CC AMIGO2 PSMD6 ANXA2P2 PARK7 NME1 SSR4 RPL9 RPLP0P6 ANXA5 GPX1 MLH1 RPL27 PITRM1 IDI1
ATP5PD CD63 CUTA PCSK7 PSMB6 RPS26 RPS16 ATP5F1A APOO SELENOT ATG101 P3H2 NPC2 PLSCR3 NACA4P HSBP1 NDUFA13 TAF9 TRMT112 H4C3 EMP3 CTSB RPL15 RPL14 EEF1G
VKORC1 FTH1 CPOX RAB13 RUVBL2 ARFIP2 EIF4A1 RTCB PROCR MRPL12 UBB RPL12 TMA7 RPL13AP6 SMG1P5 ATXN10 RPS3 SLC25A6 CDON TLCD3A

Down-regulated or lower (330):
ABCF1, ACLY, ACOT9, ACTG1, ACTN1, ACTN4, ADAM9, ADAR, ADGRL2, AGPAT5, AHCY, AKR1B1, AKR1C2, ALDH1A1, ALDH9A1, ANP32E, ANXA1, ARGLU1, ARPC3, ASPH, ATP1B1, ATP1B3, ATP2B4, ATP5MJ, ATP5PB,
ATP5PF, ATP6V1F, AXL, BAG3, BAG6, BLOC1S5, C1QBP, C6orf62, CALCOCO2, CALM2, CANX, CAV1, CBX3, CCDC28A, CCN1, CCNG1, CCNI, CCT8, CD81, CDC123, CDKN1A, CEBPB, CERS2, CHCHD2, CHMP5,
CLTC, CNBP, CNIH1, CNOT7, COL5A2, COPB1, COPE, CORO1C, COTL1, COX5A, COX6A1, COX6C, COX7A2, COX7C, CRISPLD2, CTNNAL1, CYB5R3, CYFIP1, DAAM1, DAP3, DCPS, DDOST, DDX5, DLD, DPM1,
DROSHA, DYNLT1, EEF1A1, EEF1B2, EEF2, EIF3CL, EIF3E, EIF3H, EIF3M, ENTREP3, ERBIN, ERH, FAF2, FAM168B, FLNA, FLNC, FN1, FTH1P5, FXR1, GARS1, GBE1, GJA1, GLO1, GNAS, GNG12,
GNG5, GPI, GPNMB, GSTP1, GTF2A2, GTF2H5, GTF2IP1, H2AC25, H2BC12, HAX1, HDGF, HEBP1, HERPUD1, HIF1A, HLA-A, HLA-G, HLTF, HMGA1, HMGB1, HMGN1, HNRNPA1P10, HNRNPA2B1, HNRNPH1, HNRNPK, HNRNPR,
HSP90AA1, HSP90B1, IARS2, ID3, IRAK1, ITGA5, ITGB1, KCTD3, KPNA2, LAMB1, LAMC1, LAPTM4A, LAPTM4B, LASP1, LDHA, LDHB, LOC441259, LRRC17, MAN1A1, MAP1B, MAP2K1, MCM3, MCM6, MEIS2, MELK,
METRN, METTL5, MIR1244-3, MLF2, MLLT11, MLPH, MORF4, MORF4L2, MPC2, MRM2, MRPL3, MSL1, MSN, MTHFD2, MYL12A, MYL6, NACA, NAE1, NAP1L1, NBPF15, NCKAP1, NDFIP1, NDUFV1, NEDD8, NFKBIA,
NIP7, NME4, NONO, NOTCH2NLA, NPIPA1, NPM1, NR2F2, NSMAF, NUCLEOLIN, ODC1, OLFML3, P4HB, PABPC1, PCBP1, PCCB, PDLIM1, PDLIM2, PEX5, PHB2, PKM, PLCD1, PLIN3, PLOD3, POM121C, POMP,
POTEKP, PPA1, PPA2, PPIB, PPP1CA, PRDX6, PRPF40A, PRPF8, PRUNE2, PSMB1, PSMB3, PSMB5, PSMC1, PSMD5, PSMG1, PSMG2, PSRC1, PTGES3, PTMA, PTMAP5, PTX3, PXDC1, RAD23B, RAF1, RAN,
RAP1A, RAP1B, RBM3, RCN2, RHOA, RIN2, RNF187, RPL17, RPL22, RPL27A, RPL36, RPL36AL, RPL37, RPL4, RPL6, RPL7, RPLP2, RPS13, RPS15A, RPS2, RPS20, RPS23, RPS24, RPS25, RPS27,
RPS27A, RPS27L, RPS29, RPS3A, RPS7, RRAGA, RRM2, RTN4, S100A10, S100A11, S100A6, SCAMP3, SCFD1, SEC61B, SEM1, SEMA3C, SERPINE1, SERPINE2, SF3B1, SHLD2, SKP1, SLC25A5, SLC38A2, SLC4A2, SLIRP,
SNAI2, SNRPB2, SNRPD3, SOD1, SPARC, SRGN, SRP14, SRP9, SRSF3, SULT1A1, SUMO4, TAF6, TBK1, TCEA1, TCEAL9, TFRC, TIMM23, TKT, TLK2, TMEM106C, TMEM14B, TMSB4X, TNFRSF1A, TOP2B, TPI1,
TPM1, TPM4, TRIM28, TRIP12, TTLL7, TUBA1B, TUBB4B, TUBB6, TUFM, TWIST1, TYMS, UBA1, UBE2D3, UBE2E1, UBE2S, UBE2V1, UBE4A, UQCR10, UQCR11, UQCRB, UQCRH, USP14, VAMP7, VCAM1, VIM,
VPS13C, YBX1, YWHAZ, ZBTB18, ZNF146

Set: APP Induced  expression / Over-expression human GSE4097 sample 315
Study: GSE4097
